Organism: Homo sapiens
Source: Harmonizome dataset LINCS L1000 CMAP CRISPR Knockout Consensus Signatures
Set type: gene perturbation
Association: gene-gene associations by differential expression of gene A following perturbation of gene B
Measurement: gene expression by L1000 assay

Increased expression (250):
DNAJA3, CXCL14, TFF3, CD36, PRDX2, LSM5, HBB, FASN, CPVL, TOX3, ZBTB18, SERPINF1, FABP4, PLA2G2A, C7, PDLIM3, RAPSN, TBC1D4, OLFM1, PLN, LMNB1, RAD23B, FADS1, CYP2B6, TNC,
MAOA, DES, NRN1, HS3ST1, TFPI, LGR5, ASCL1, SPARCL1, LIMCH1, COPS7A, ELOVL5, BCHE, KCND3, RET, LGALS13, ARID4A, P4HB, MYH11, ANXA6, ALDH1A2, PRKDC, ADGRF5, ZFP36L1, MLPH, GANAB,
NR2F2, PMP22, NIBAN1, IGF1, ENO2, NAV2, IMPA2, LRIG1, ECHDC2, DCHS1, NELL1, ICMT, ACSL1, HNRNPA3, LYVE1, CD93, DHFR, HS2ST1, RTN2, MMP1, LMO3, SRRM1, PPARG, SCD5, NUCKS1,
PTCH1, ADORA2B, PLIN2, SYNE2, C1R, GPX3, HDAC6, HSD17B6, FEN1, CADPS2, FXYD6, DMBT1, CNR1, MYBPC1, FOXM1, TMSB15A, AKAP8, SUB1, MARCHF3, RXRA, MLEC, ATP1A1, PRKAR2B, ITM2A, CCP110,
TRMT5, THBS4, IPO5, FOXF1, PRC1, MTUS1, LPCAT1, HSD11B1, ISL1, INSR, KRT2, LAMA4, ADGRL2, EIF4G1, SRPRA, RNASE1, SALL2, FLNC, DCLK1, NFAT5, SYNM, NISCH, CST3, FGL2, MTHFD1,
CYP2A6, CCR1, ADAMTSL3, FSTL1, NCAM1, OGDH, SLC25A11, CIT, CYP1A2, CTBP1, LIG1, ZCCHC24, SRRM2, NFKB2, KHSRP, FMO3, NSMF, NID1, RPS6KA5, TFF1, ABCA8, SLIT2, CILP, TCERG1, MEX3D,
MTCL1, BEX1, ZDHHC6, MCF2L, FBP1, MGP, ADH1B, AKR1B1, ABCB6, APMAP, SCD, NSD2, TBL1X, ATP1A2, FGR, EIF4B, A2M, CASP2, CALCA, PLAT, KAZN, SOBP, HNMT, ARID1A, SRSF1,
PTGIS, MFHAS1, TRIM44, CDC25B, NR2F1, AZGP1, FERMT2, RHOBTB3, SORD, SLCO1B3, NFE2L3, GFPT2, PTP4A2, RRM1, NQO2, KANK2, TSPYL5, F13A1, AOC3, CERK, EPHB2, TMEM158, NMU, CCL19, TOP2A,
CEP43, CD302, SACS, BIRC5, GNA14, NPM3, CROCCP2, ACTC1, TMX1, WDFY3, TARDBP, ARGLU1, LAPTM5, GATM, AVL9, TGFBR3, CTSH, CCL4, IRS2, OPHN1, USP32P2, CFD, GPR183, TMEM176B, DNMT1,
SPRY1, EXPH5, ADIPOQ, DEGS1, NCAPD3, TMEM109, MCM3, CHRDL1, KCNS3, PPP1R1A, PRKAR1A, KIF18B, CDC7, VASH1, FNBP1, FCGR2B, PRPF19, SH3BGRL, HELLS, SHOX2, ASF1B, FRY, LMNB2, EPHA4, TP53

Decreased expression (248):
TM4SF1, KRT14, HSPA1A, PEG10, HSPB1, PERP, TP53I3, CDKN1A, IFI27, BTG3, DSP, CHAC1, S100A10, ATF3, TPD52L1, LCN2, MAGEA3, SLPI, BAMBI, ANXA1, INHBA, KRT5, SGCE, ISG20, ID3,
AKR1C3, KRT81, PON2, ADD3, CD9, SIRT3, ZBED2, YPEL5, H2AC6, ZFP36L2, SH3TC1, BPGM, CNOT4, SERPINA1, INPP4B, TGIF1, MT1X, FOLR1, ETHE1, BLNK, CALB1, HERPUD1, MZB1, F2RL1, ECM1,
CXCL10, TAX1BP3, ASS1, KLK5, MAMLD1, MYOF, MAP1LC3B, CSTA, FN1, IFIT1, DNAJC6, KRT17, KLF6, MT1G, VNN1, SERPINB2, STON1, S100A14, H1-2, CCN2, KLK10, OPTN, SCGB2A1, RTP4, FKBP11,
MXRA7, HERC6, COG7, CA12, MUC16, ASNS, MAGEA1, VAMP8, SOCS2, ANXA2P2, RBM34, MAGEA12, H2BC5, BUD31, VTCN1, KRT16, ALDH5A1, MT2A, KRT6A, IFIT3, MT1F, S100A7, TRIM29, GPM6B, NEU1,
DNAJB1, UBE2L6, DGKA, SERPINA5, IER5, BIK, KRT6B, POLDIP2, GALNT3, FXYD5, LPIN1, SP100, DKK1, DDIT3, ARHGEF3, LAMC2, UCHL1, RHCG, ISG15, IFT20, THBS2, PDLIM1, BTF3P11, GAS6, TRIM22,
IFI35, ATP6V1C1, SLC2A5, SAT1, ANXA4, RAB9A, ID1, TRAM1, MAP7, KRT7, AKAP9, MVP, DNAJB9, PDCD10, OFD1, HSPA6, TMEM59, REEP5, TMEM243, S100A11, MT1H, VPS4B, MX1, DEFB1, ATP6V1F,
TSPO, IL15, CAPG, HOXD3, SPINK1, CCNG2, SUGCT, ANXA11, SIK1, PIK3IP1, POLR2I, CLTB, UPP1, CCDC28A, ELL2, PARP12, MAL, ELF3, ALDH1A1, GABRP, CKS2, STC2, IL1B, KRT15, MRPL18,
PI3, RALB, ADIRF, CYP4B1, GSTP1, GADD45A, SUPV3L1, CAMK2N1, BBOX1, LYPD1, TIPARP, CRIPT, DEPP1, IFIH1, MOSPD1, TOX, QPRT, FEZ2, LTBP2, MRPL40, MT1HL1, WIPI1, ZNHIT1, RPS5, FTH1,
ATP6V1H, KYNU, DNAJC2, H2BC12, PHLDA2, MME, TFDP2, PMAIP1, CX3CL1, SEL1L3, SLC38A1, DEF8, ZNF165, SMAD3, ANKRD28, GOLT1B, MARCHF8, SPRR3, CADM1, RHOC, HTRA1, E2F5, COA3, ACOT13, SLC14A1,
IRF6, FGB, RAP1B, SERPINE1, PEX2, KDELR3, RCAN1, SLC3A2, PIM1, BEX4, PTHLH, LGALS3, NEDD9, ITGB4, SERPINB1, CRABP2, AKR1B10, ABI1, PRSS23, RRAS, BMP2, SLC2A1, RANBP9

Gene list: SCNN1D
sodium channel, non voltage gated 1 delta subunit.  (NCBI Entrez Gene Database, 6339)
Link: https://ncbi.nlm.nih.gov/gene/6339
